Organism: Homo sapiens
Source: Harmonizome dataset LINCS L1000 CMAP Signatures of Differentially Expressed Genes for Small Molecules
Set type: small molecule perturbation
Association: gene-small molecule associations by differential expression of gene following small molecule perturbation
Measurement: gene expression by L1000 assay

Increased expression (84):
1060P11.3, ALDOC, ASNS, ATP8B1, ATP9A, BASP1, BCL6, BPIFA1, BTG1, C14orf132, CAPN2, CDKN1A, CEACAM5, CLDN10, CLIP3, CRISP3, CTBP2, CTSB, CYBB, DDIT4, DDX3Y, DHRS3, DNAJB2, DPYSL2, DUSP3,
EIF1AY, FBN2, FDPS, FOXO4, FSTL1, FTH1, GAS6, GLRX, GPNMB, HERPUD1, HMGCS1, IFI44L, IFI6, IGF2BP3, INSIG1, IRF9, IRS2, ISG15, LDLR, LGALS3, LY96, MLPH, MME, MVP, MX1,
NDRG1, NUPR1, PAPSS2, PDE4C, PID1, PLPP3, PPP1R16B, PTGDS, RAMP1, RAP1GAP, RPS4Y1, SCD, SCGB1D2, SCGB2A1, SEL1L3, SGK1, SLC2A10, SLC35E1, SPDEF, SQLE, SQSTM1, TBL1X, TOX, TRIB3, TRIM2,
TSPAN8, TUBA1A, VEGFA, VIM, WDTC1, WNK1, YPEL5, ZFP36L1, ZNF423

Decreased expression (20):
- C1QBP (complement C1q binding protein)
- CD320 (CD320 molecule)
- DLAT (dihydrolipoamide S-acetyltransferase)
- DNAJC12 (DnaJ heat shock protein family (Hsp40) member C12)
- GPX3 (glutathione peroxidase 3)
- HPRT1 (hypoxanthine phosphoribosyltransferase 1)
- HSPA4L (heat shock protein family A (Hsp70) member 4 like)
- ID1 (inhibitor of DNA binding 1)
- IGLL1 (immunoglobulin lambda like polypeptide 1)
- ITGA4 (integrin subunit alpha 4)
- LAMP1 (lysosome associated membrane protein 1)
- NME1 (NME/NM23 nucleoside diphosphate kinase 1)
- ODC1 (ornithine decarboxylase 1)
- PAICS (phosphoribosylaminoimidazole carboxylase and phosphoribosylaminoimidazolesuccinocarboxamide synthase)
- PEX3 (peroxisomal biogenesis factor 3)
- PPIF (peptidylprolyl isomerase F)
- PRMT1 (protein arginine methyltransferase 1)
- RAD23B (RAD23 nucleotide excision repair protein B)
- RPP40 (ribonuclease P/MRP subunit p40)
- TENT5A (terminal nucleotidyltransferase 5A)

Gene set: BRD-K01868942_3-(piperidin-1-yl)propyl-4-amino-5-chloro-2methoxybenzoate . Hydrochloride_HT29_24.0_h_160.0_um
